Organism: Homo sapiens
Source: Harmonizome dataset Tahoe Therapeutics Tahoe 100M Perturbation Atlas
Set type: drug perturbation
Association: gene-drug perturbation associations by differential expression of gene following drug perturbation
Measurement: gene expression by RNA-seq

Increased expression (100):
- SMAD3 (SMAD family member 3)
- STS (steroid sulfatase)
- DNAJC15 (DnaJ heat shock protein family (Hsp40) member C15)
- CHST11 (carbohydrate sulfotransferase 11)
- EXT1 (exostosin glycosyltransferase 1)
- LMO7 (LIM domain 7)
- GMDS (GDP-mannose 4,6-dehydratase)
- CYP3A5 (cytochrome P450 family 3 subfamily A member 5)
- RNF213 (ring finger protein 213)
- ARHGAP26 (Rho GTPase activating protein 26)
- VCL (vinculin)
- SHB (SH2 domain containing adaptor protein B)
- CEMIP (cell migration inducing hyaluronidase 1)
- AKAP13 (A-kinase anchoring protein 13)
- ABCA1 (ATP binding cassette subfamily A member 1)
- MX2 (MX dynamin like GTPase 2)
- BCL2L1 (BCL2 like 1)
- HCN1 (hyperpolarization activated cyclic nucleotide gated potassium channel 1)
- ITGA6 (integrin subunit alpha 6)
- ANXA2 (annexin A2)
- TNFRSF21 (TNF receptor superfamily member 21)
- TSHZ2 (teashirt zinc finger homeobox 2)
- SNTB1 (syntrophin beta 1)
- MSI2 (musashi RNA binding protein 2)
- MYH9 (myosin heavy chain 9)
- MX1 (MX dynamin like GTPase 1)
- LRCH1 (leucine rich repeats and calponin homology domain containing 1)
- MLPH (melanophilin)
- SIPA1L2 (signal induced proliferation associated 1 like 2)
- C6orf132 (chromosome 6 open reading frame 132)
- NFAT5 (nuclear factor of activated T cells 5)
- CTBP2 (C-terminal binding protein 2)
- EPB41L1 (erythrocyte membrane protein band 4.1 like 1)
- SLC2A1 (solute carrier family 2 member 1)
- CATSPERB (catsper channel auxiliary subunit beta)
- IGF1R (insulin like growth factor 1 receptor)
- ERBIN (erbb2 interacting protein)
- RSAD2 (radical S-adenosyl methionine domain containing 2)
- LCN2 (lipocalin 2)
- MYO1E (myosin IE)
- EPHB2 (EPH receptor B2)
- IMMP2L (inner mitochondrial membrane peptidase subunit 2)
- MYH14 (myosin heavy chain 14)
- BAIAP2L1 (BAR/IMD domain containing adaptor protein 2 like 1)
- ETV6 (ETS variant transcription factor 6)
- SPATA13 (spermatogenesis associated 13)
- MYO5B (myosin VB)
- ATP10B (ATPase phospholipid transporting 10B (putative))
- ABCC3 (ATP binding cassette subfamily C member 3)
- ACTN4 (actinin alpha 4)
- SLC12A2 (solute carrier family 12 member 2)
- INTS6 (integrator complex subunit 6)
- CTNNA1 (catenin alpha 1)
- NIBAN2 (niban apoptosis regulator 2)
- IFIT2 (interferon induced protein with tetratricopeptide repeats 2)
- TM4SF19 (transmembrane 4 L six family member 19)
- MAML2 (mastermind like transcriptional coactivator 2)
- LPP (LIM domain containing preferred translocation partner in lipoma)
- DDX60 (DExD/H-box helicase 60)
- ZHX2 (zinc fingers and homeoboxes 2)
- ITGA2 (integrin subunit alpha 2)
- SEPTIN9 (septin 9)
- PITPNC1 (phosphatidylinositol transfer protein cytoplasmic 1)
- GAREM1 (GRB2 associated regulator of MAPK1 subtype 1)
- EFNB2 (ephrin B2)
- NKD1 (NKD inhibitor of Wnt signaling pathway 1)
- FHIT (fragile histidine triad diadenosine triphosphatase)
- IFIT1 (interferon induced protein with tetratricopeptide repeats 1)
- OAS1 (2'-5'-oligoadenylate synthetase 1)
- HNRNPA2B1 (heterogeneous nuclear ribonucleoprotein A2/B1)
- RIGI (RNA sensor RIG-I)
- KYNU (kynureninase)
- SP100 (SP100 nuclear body protein)
- DIAPH1 (diaphanous related formin 1)
- ARHGAP27 (Rho GTPase activating protein 27)
- LURAP1L (leucine rich adaptor protein 1 like)
- IGFBP3 (insulin like growth factor binding protein 3)
- PRSS3 (serine protease 3)
- VPS37B (VPS37B subunit of ESCRT-I)
- FAT1 (FAT atypical cadherin 1)
- AREG (amphiregulin)
- ANKRD10 (ankyrin repeat domain 10)
- AFAP1L2 (actin filament associated protein 1 like 2)
- FHL2 (four and a half LIM domains 2)
- NCEH1 (neutral cholesterol ester hydrolase 1)
- PLSCR2 (phospholipid scramblase 2)
- EPHA2 (EPH receptor A2)
- SLK (STE20 like kinase)
- SH3PXD2A (SH3 and PX domains 2A)
- WWOX (WW domain containing oxidoreductase)
- DIP2B (DIP2 acetate--CoA ligase B (putative))
- SIPA1L1 (signal induced proliferation associated 1 like 1)
- ITGA3 (integrin subunit alpha 3)
- TNS4 (tensin 4)
- HDAC4 (histone deacetylase 4)
- PPP1R15A (protein phosphatase 1 regulatory subunit 15A)
- SAMD9 (sterile alpha motif domain containing 9)
- ANXA11 (annexin A11)
- DDX60L (DExD/H-box 60 like)
- DUSP10 (dual specificity phosphatase 10)

Decreased expression (100):
- HSP90B1 (heat shock protein 90 beta family member 1)
- HSPA5 (heat shock protein family A (Hsp70) member 5)
- TPT1 (tumor protein, translationally-controlled 1)
- MBNL2 (muscleblind like splicing regulator 2)
- B2M (beta-2-microglobulin)
- UBR2 (ubiquitin protein ligase E3 component n-recognin 2)
- PDIA3 (protein disulfide isomerase family A member 3)
- DNAJC3 (DnaJ heat shock protein family (Hsp40) member C3)
- P4HA1 (prolyl 4-hydroxylase subunit alpha 1)
- AHI1 (Abelson helper integration site 1)
- GOLGB1 (golgin B1)
- CANX (calnexin)
- FNDC3A (fibronectin type III domain containing 3A)
- BTBD9 (BTB domain containing 9)
- GFPT1 (glutamine--fructose-6-phosphate transaminase 1)
- TTC3 (tetratricopeptide repeat domain 3)
- EIF1 (eukaryotic translation initiation factor 1)
- P4HB (prolyl 4-hydroxylase subunit beta)
- PTMA (prothymosin alpha)
- SEC31A (SEC31 homolog A, COPII component)
- ANKHD1 (ankyrin repeat and KH domain containing 1)
- TXNIP (thioredoxin interacting protein)
- TM9SF2 (transmembrane 9 superfamily member 2)
- NCKAP5 (NCK associated protein 5)
- BCLAF1 (BCL2 associated transcription factor 1)
- GAPDH (glyceraldehyde-3-phosphate dehydrogenase)
- RPS6 (ribosomal protein S6)
- PABPC1 (poly(A) binding protein cytoplasmic 1)
- RBM39 (RNA binding motif protein 39)
- PERP (p53 apoptosis effector related to PMP22)
- IFNGR1 (interferon gamma receptor 1)
- TOP2A (DNA topoisomerase II alpha)
- ARL6IP1 (ARL6 interacting reticulophagy regulator 1)
- GOLGA4 (golgin A4)
- AKAP9 (A-kinase anchoring protein 9)
- EPCAM (epithelial cell adhesion molecule)
- PTBP3 (polypyrimidine tract binding protein 3)
- COG6 (component of oligomeric golgi complex 6)
- RHOBTB3 (Rho related BTB domain containing 3)
- SEC24D (SEC24 homolog D, COPII component)
- DIS3 (DIS3 exosome endoribonuclease and 3'-5' exoribonuclease)
- N4BP2L2 (NEDD4 binding protein 2 like 2)
- CLTC (clathrin heavy chain)
- RRBP1 (ribosome binding protein 1)
- PIBF1 (progesterone immunomodulatory binding factor 1)
- ATP1B1 (ATPase Na+/K+ transporting subunit beta 1)
- WSB1 (WD repeat and SOCS box containing 1)
- HLA-B (major histocompatibility complex, class I, B)
- RAB1A (RAB1A, member RAS oncogene family)
- DSCAM (DS cell adhesion molecule)
- SUCO (SUN domain containing ossification factor)
- ACBD3 (acyl-CoA binding domain containing 3)
- ZMYM2 (zinc finger MYM-type containing 2)
- DSTN (destrin, actin depolymerizing factor)
- CPEB4 (cytoplasmic polyadenylation element binding protein 4)
- ARID4B (AT-rich interaction domain 4B)
- PIK3C2A (phosphatidylinositol-4-phosphate 3-kinase catalytic subunit type 2 alpha)
- CEP350 (centrosomal protein 350)
- SBF2 (SET binding factor 2)
- HM13 (histocompatibility minor 13)
- AP3B1 (adaptor related protein complex 3 subunit beta 1)
- DHRS3 (dehydrogenase/reductase 3)
- CALR (calreticulin)
- ZNF292 (zinc finger protein 292)
- COPA (coat protein complex I subunit alpha)
- ZKSCAN1 (zinc finger with KRAB and SCAN domains 1)
- MORF4L2 (mortality factor 4 like 2)
- DIAPH3 (diaphanous related formin 3)
- CALU (calumenin)
- COPB1 (coat protein complex I subunit beta 1)
- KMT2C (lysine methyltransferase 2C)
- PDIA4 (protein disulfide isomerase family A member 4)
- UBC (ubiquitin C)
- PATJ (PATJ crumbs cell polarity complex component)
- KMT2E (lysine methyltransferase 2E (inactive))
- IRF1 (interferon regulatory factor 1)
- ASH1L (ASH1 like histone lysine methyltransferase)
- FNIP1 (folliculin interacting protein 1)
- PTEN (phosphatase and tensin homolog)
- PHF3 (PHD finger protein 3)
- NUFIP2 (nuclear FMR1 interacting protein 2)
- TMEM263 (transmembrane protein 263)
- HIVEP3 (HIVEP zinc finger 3)
- SSR1 (signal sequence receptor subunit 1)
- SEC24A (SEC24 homolog A, COPII component)
- GCC2 (GRIP and coiled-coil domain containing 2)
- MON2 (MON2 regulator of endosome-to-Golgi trafficking)
- UFM1 (ubiquitin fold modifier 1)
- PRRC1 (proline rich coiled-coil 1)
- CCNL1 (cyclin L1)
- COPB2 (coat protein complex I subunit beta 2)
- BPTF (bromodomain PHD finger transcription factor)
- NUCB2 (nucleobindin 2)
- MEIS2 (Meis homeobox 2)
- SREBF2 (sterol regulatory element binding transcription factor 2)
- NF1 (neurofibromin 1)
- GOLPH3L (golgi phosphoprotein 3 like)
- MINDY2 (MINDY lysine 48 deubiquitinase 2)
- RPL12 (ribosomal protein L12)
- ERC2 (ELKS/RAB6-interacting/CAST family member 2)

Set: Rimonabant_COLO 205
Rimonabant perturbation in COLO 205 cell line (Tahoe Therapeutics)
